Organism: Rattus norvegicus
Source: Enrichr library DrugMatrix
Set type: genes differentially expressed in rat or human cells and tissues after a compound
Resource: https://ntp.niehs.nih.gov/drugmatrix/

Up-regulated or higher (316):
Mdh2 Ipo7 Ndufb7 Lamp1 Ak4 Dusp7 Rdh16 Herpud1 Ciao2b Crem Mrps18b Lyz2 Psma2 Selenof Rad23b Pck1 Tmem252 Emc3 Txnip Ybx1 Hspa5 Ifngr1 Nit2 Rps17 Atp6ap2
Psma6 Ndufa3 Fmc1 Tprg1l Ptgds Ca2 Calm3 Cxcl12 Rps5 Mrpl27 Aqp7 Epcam LOC103690178 Sdcbp Psmd6 Lmcd1 Atp5po Cela1 Nr1h4 Gclc Nme1 Ccn2 Slc25a10 Arid2 Ube2b
Nherf1 Fmnl1 LOC685548 Bzw1 Pfdn2 Mgp Commd6 Erp29 Bdh2 Plaat3 Egf Gatm Glb1 Cyb5a Dennd5a Xylb Tpt1 Timm10 Rab11a Rpl6 Hacl1 Nme2 Rraga Npm1 Arf4
LOC120101643 Stradb Adamtsl4 Chpt1 Sdhd Slc37a4 RGD1561181 Vps29 Gsta3 Rps10 Irak2 Hsbp1 C5h1orf210 Ppp2ca G0s2 Cops9 Ppp1cc Atp6v0e2 Crtap Ndufs2 Slc22a2 Mrps5 Gldc Pecr Manf
Snrpel1 Akt2 Dnaja2 Calm2 Srsf5 Mcrip2 Tmem39b Stmp1 Dcxr Vdac2 Kiaa1191 Sec11a Ppp1r1a Tmem50b Dab2ip Ndufs7 Cyp4a8 Atp6v1f Srsf11 Mmp11 Atp5mf Fth1 Lrpap1 Slc9a3 Eif3h
Eif4a1 Nat8f3 Macroh2a1 Anxa5 Mrpl15 Micos10 Fh Ube2f Acta2 Smpd1 Csrp1 Cdc42 Tagln Zmynd8 Vdac3 Lrp2 Psma1 Zfp354a Trak1 Rexo4 Cp Uqcrc2 Tgm2 Farsb Phpt1
Yrdc Hopx Tst Bri3 Ran Hnrnpk Ces1c Hnmt Id1 Hspe1 Smad5 Hspbap1 Pbld1 Col4a5 Apoa1 Ndufb11 Spp2 Cltrn Rheb Grpel1 Clpx Maf1 Umod Sult1c2a Timm21
Nnt Cltc Npc2 Golga7 Dph3 Dio1 Ciao2a Stmn1 Slc4a4 Klk1b3 Lamtor1 Pgam1 Ephx1 Wls Tpm4 C1h11orf58 Rps20 Rpl32 Rps8 Zfp746 Id3 Pts Snx5 Cisd1 Rpl10a
Gnpnat1 Tceal9 Igfbp3 Cmpk1 Txn1 Gabarap Comt Krt7 Rack1 Prdx1 Churc1 Snx3 Thap4 Rps19 Gpx3 Mrps31 Cox5a Apoe Copa Agxt2 Mrpl17 Jade1 Ppfia4 Sult1a1 Trappc6a
Kdelr1 Hibadh Tsc22d1 Unc5a Folr1 Ndufb5 Slc25a33 Slc25a3 Pabir1 Dynll1 Usp5 Tram1 Sod2 C1qc C1qb Tsc22d3 Hp Sod1 Pebp1 Tmem14c Prdx2 Ldhb Shisa5 Cycs Ibsp
Ppp1r1b Mgat3 Usp2 Rpl29 Pxmp4 Spp1 Mrpl53 Mfn2 Smad4 Aifm1 Zfyve21 Cib1 Nlrp6 RGD1565889 Eif2s2 Mdh1 Rps3a Ndufb10 Pawr Ivns1abp Mrps16 Pgk1 Mccc1 Atp5pb C1qa
Fhl1 Rps6 Eci3 Gadd45a Mpst Tnfsf12 Arhgap27 Degs1 Slc7a7 Apoc1 Rida Timm17a Ctss G6pc1 Adh1c Scp2 Aspg Zfand6 Etnk1 Higd2a Aadat Ddx27 Alb Acox1 Glmp
Rbp1 Btf3 Col4a1 Pnp Fkbp5 Bkgd Ak3 Gramd1b Glod5 Idh3g Minpp1 Nedd4 Ldhal1 Bola3 Tmed2 Ewsr1

Down-regulated or lower (284):
HIST1H4B, Dpp4, Oplah, Hao2, Ppp2cb, Nr2f6, Sdhb, Acss2, Adprs, Anp32a, Timm8a1, Rnf19a, Map4k3, Tsen34, Gbe1, Bex3, Lamp2, Psme4, Tmem176a, Ikzf5, Thap3, Acat1, Tmem65, Nxt1, Ppp4r3a,
Atp5f1a, Gclm, Tff3, Hmgn1, Mag, Agtrap, Marcks, Xpo1, Wscd1, Sms, Pdlim5, Adam15, Commd8, Psph, Rpl12, Dnpep, Prelid1, Dusp2, Abhd17c, Mpp1, Igfbp5, Ndrg1, Ermard, Pmp22, Acads,
Sat2, Fdx2, Tcp1, Fgf9, Cggbp1, Cops6, B3galnt1, Ythdf1, Stt3b, H1f0, Diaph1, Ephx2, Dnaaf9, Ccl6, Alcam, Rab29, Cln6, Prph, Slc3a1, Eef1b2, Cdipt, Dapk1, Slc19a1, Dpp7, Hsd11b2,
Ctnnbl1, Uba2, Tagln2, Tns1, Rbbp6, Zfp36l1, Akr1a1, Acaa2, Fmo3, Kdm5b, Rufy1, RGD1564906, RT1-DMb, Ermp1, Hbs1l, Slc22a18, Nomo1, Atp1b1, Sptlc1, Inhbe, Ankrd10, Calb1, Trim35, Cpt1a, Cx3cl1,
Slc35b3, Src, Acadl, Akr1b1, Rpsa, Auh, Tmem256, Arl6ip5, Mrpl16, Fbxw5, Prp2, Maged2, Grhpr, Atp2b1, Atp6v1c1, Urod, Rbm8a, Acad8, Osgin1, Nrbp1, Fundc1, Ctnnal1, S100a16, Glul, Ethe1,
Pcsk7, Acyp1, Tnc, Gc, Itm2c, Dcn, Laptm4b, Nrep, Slc22a12, Irf2bpl, Stn1, Pyroxd2, C13h1orf115, Rnf10, Cul3, Cryz, Adora3, Glyatl2, Kifap3, Atp5f1c, Use1, Kank1, Mpnd, Aldh6a1, Mif,
Lhpp, Dst, Ren, Dexi, Pgap6, Sf3b2, Hrg, Eif5, Mpc1, Retsat, Jun, Khk, Mrps7, Acadvl, Pmvk, Slc40a1, Atp6v1a, Fndc3a, Rhcg, Pccb, Ltap1, Cxxc5, Ap2m1, Fahd2a, Arl2bp,
Ubl3, Trappc2, Snw1, Fxyd2, Hadh, Cmbl, Palm2akap2, Dync1li2, Tspan3, Canx, Vangl1, Atrnl1, Pnrc1, UGT1A6, Bckdhb, Pmpca, Zfp451, Ctsf, Gpha2, Slc25a30, Acp2, Mrpl9, Hsd17b10, Anxa1, Akap17a,
Mrps9, Dennd4c, Emc10, Bnip3l, Tmed7, Kcna2, Zdhhc16, Gpm6a, Cpq, Acy1, Rab17, Ggh, S100a4, Anpep, Wwc2, Psmb4, Fuom, Haao, Mmp9, Rnf128, Srrm2, Slc6a18, Ugdh, Ccng1, Atp5mc3,
Pth, Gnb1, Grn, Samm50, Psmc2, Marchf6, Defb1, Pttg1ip, Nlgn2, Pacsin2, Nfib, Cd74, Acsl4, Tmem50a, Thtpa, Gstp1, Zfp469, Slco1a8, Ankmy2, Gstt3, Cpd, Cox7b, Btbd1, Myadm, Ryk,
Gsta2, Sparc, Serf2, Pacc1, Cisd3, Adamts1, Mmp2, Upb1, Acsm2, Ivd, Scoc, Pah, Ankrd46, Banf1, Scn4a, Sft2d2, Cdc50a, Rps15, Rtl8a, Ywhah, Slc25a36, Prodh2, Sert1, Klc1, Nek7,
Nit1, Tollip, Ctsl, Akr7a3, Tmem205, Tubb4b, Plbd2, Cops4, Hmga2

Gene set: Indomethacin-9.6 mg/kg in Water-Rat-Kidney-1d
